ATF7IP
Homo sapiens, Harmonizome dataset CM4AI KOLF21J CRISPRi Gene Perturbation Atlas

activating transcription factor 7 interacting protein. ATF7IP is a multifunctional nuclear protein that associates with heterochromatin. It can act as a transcriptional coactivator or corepressor depending upon its binding partners (summary by Liu et al., 2009 [PubMed 19106100]).[supplied by OMIM, Nov 2010] (NCBI Entrez Gene Database, 55729)

Set type: gene perturbation
Association: gene-gene perturbation associations by differential expression of gene A following perturbation of gene B
Measurement: gene expression by RNA-seq

Increased expression (301):
CTCFL TLR6 BNC1 PDZD9 CRH GGACT CMKLR1 BST2 CHRNA6 A3GALT2 ADRA1D TMPRSS13 SP140 GFAP P2RX3 F2RL2 CCDC121 KLRF1 SLC6A20 GPR158 MAJIN CABCOCO1 KLHDC1 PCDHGA9 YPEL4
HTR3E MMP24OS SDR9C7 TRIM77 SLC23A3 CORT ROBO4 FAM167B ALPK2 ZNF492 CD19 CLEC19A ADTRP SH2D7 CCL5 TMEM151A HGD MAGEA4 ELSPBP1 PRICKLE4 CSTL1 SLC39A5 KHDC3L OXT TAS2R13
LGALS4 LGALS2 ETV2 LOC105378220 NMUR1 SLC22A9 FGF3 BTBD16 ST8SIA4 NAA11 C1GALT1C1L SLC9C2 FHL5 UBE2U ABCG5 GUCY2D TNFRSF9 C1orf146 C9orf152 SPATA22 DLL4 S100A1 CYP4B1 CARD18 PPIAP39
FMO2 TMPRSS6 SLC25A4 ASB4 WNT16 SPMIP9 HNRNPCL1 PRPF38B FRK PTH GLIPR1L2 CAPN9 OPRM1 CTXND1 H3C3 ACP4 KLF18 TAFA3 RTL5 DEPP1 SPATS1 HBG1 ELFN2 ST6GALNAC1 ATP2B3
CCR8 MS4A6E NTRK2 LRFN5 SIX6 PLEKHG7 CST11 SLC6A18 COL20A1 SOX1 ALB RASL10A KLHL35 SCARA5 BARHL1 HAPLN2 LRIT2 DAO CHRD EDAR NXPE1 PCDHA7 LIPF PVRIG HBA2
NYAP2 OR5A1 CYBB FAM163A APOLTP GOLGA6C PLET1 NPBWR1 RSPH10B PCDHGA2 TEKT2 HRCT1 ANKS4B ZCCHC12 KLK11 SMIM24 ANKRD63 CCL19 SMYD1 STAB1 PCDHGB1 NACA2 ITGBL1 LRRC46 ARHGAP20
SOWAHA SYNE3 AQP6 HHLA2 GTF2A1L C20orf144 HIGD2B UBXN10 DCN TRIM3 CYP2D6 C1orf105 ERVV-1 MEPE ADAM18 PPP1R27 FKBP1C SRD5A2 SOSTDC1 CA5A MZB1 KLK7 HLA-DQA1 CALR3 OCM
ARL13A CRYBA4 SLC17A8 RBM24 SCNN1D SIGLEC15 SYNGR4 GALNTL5 LRRC31 GALNT5 SERPINC1 CHRM4 GH1 RP1 CELA3B NKPD1 TMEM86A AHSG CHAT RPRD1B IFITM10 ADAM20 PPY XCR1 NLRP3
FUT3 TMEM86B DSPP HIGD1C WFDC11 FZD1 PITX1 AREG NTSR1 NUTM2F POTEI CMPK2 GHRH LSM7 ATG9A PLPPR1 SLC52A3 DDX31 FOXI3 ALK PKM CYB5A ZMYM6 SPG7 CCDC124
FMO1 CXCL13 CPA2 SLC6A12 B3GNT8 AGPAT3 YAE1 PPP1R16B LAIR1 SLC5A11 CIMAP1D PSMA7 PHLPP2 EI24 COL2A1 SRXN1 MED6 MLKL PABPC1 EPC1 LAT2 MPZ VPS72 HENMT1 ETS2
PFDN4 EID2 FER1L5 RDX IER2 ZNF626 H2AC6 SRP9 TMEM98 SOWAHD ZNF33A TTC38 DMXL1 PGRMC2 CREBZF ZNF19 CELF1 GNGT1 LGALS1 CYP3A5 TPM3 NME7 UBXN6 TRA2B FAM204A
DPEP3 CHRM3 LLGL1 GULP1 MFN1 DHRS2 HAUS4 TMEM186 CSAD MEX3D ZNF768 PLEKHA8 CLK4 PLCXD1 MYO1D SPINK5 GNB2 KCTD6 EHD4 ZFP91 TIRAP ZMYM4 DDX43 MYO19 HSD17B7
KIAA0586

Decreased expression (159):
ADGRL4, TRPM2, ST3GAL1, ATF7IP, TMBIM1, CLPSL2, RNFT1, RCSD1, JHY, TNFAIP6, ZMYND12, ABCC2, CLDN5, PRSS36, TNFRSF19, OR6A2, NDUFA10, CKB, GABPA, GSTCD, SLC28A2, NAA60, CHRNG, PDLIM7, PRDM1,
GAD2, ATG9B, IL23A, BTC, MEIOB, UCKL1, CA7, SEZ6, FRMPD2, GREM2, S100B, OAZ3, DEUP1, USP36, AGAP2, CHCHD2, H4C12, LRRC19, DNAAF19, COL17A1, LRRN2, ANO4, HTR1A, PRIMPOL, PRRT4,
CNTN3, CDYL, GPC6, ERFE, COL8A1, ABI3BP, ACTG2, TPM1, NEBL, C1orf21, NUDC, SPATA18, ZNF317, NRDE2, ZNF232, BMAL2, SPOPL, FARP1, TRIB2, CD276, MPPE1, THAP7, TIMP1, TPH2, TMEM9B,
CRYBG2, GAL, SEC11A, ARL6IP4, SRRD, IPO8, SORBS2, ZMPSTE24, CASTOR2, ARHGAP33, EFNA5, XPR1, RGS16, OMG, DAPK3, TSG101, PRDX4, ADRA2B, TSR2, SH3BP5L, VANGL1, ACTR3, DBNDD2, ADCY10, WSB1,
SLCO5A1, LGALS8, KCP, EMC9, STAT2, TBCEL, SDHAF2, TAOK1, RAD17, HSD17B3, SMARCA2, RAD54L2, C3orf80, BICD2, FAM149A, ELP1, CD55, BRWD1, CCDC141, ARIH1, PEX5L, PARK7, LMO3, ABI2, CALN1,
STK31, DPYSL2, TUT1, TRIM14, CLDN3, EVI2B, KNSTRN, MYO1B, ZNF674, LLGL2, GPANK1, ADGRV1, PLOD1, RBFOX1, DNAJC3, PSENEN, FBN3, MTARC1, WDR13, FOSL1, AAK1, ZNF398, U2SURP, PSKH1, EPHX1,
PSMC1, HACD3, P2RY11, HMSD, ZNF101, MTG1, DPYSL3, LRRC4C, GNAL
